ARHGEF2
Homo sapiens, CM4AI KOLF21J CRISPRi Gene Perturbation Atlas, Harmonizome

Up-regulated genes (242):
ABHD15, ACP4, ACTL10, ACTL8, AFM, AKT1, ALMS1, AMPD2, AMPH, ANKRD33, ANXA8, APOBEC3H, APOBEC4, APOC4, ARFGAP2, ARHGEF17, ARMCX5-GPRASP2, ART4, ASB12, ASB4, AVP, AWAT2, B3GLCT, BFSP1, C15orf62,
C2orf80, C5orf46, C6, C8A, C8orf89, CATSPERT, CCL25, CCM2, CD53, CDC42, CEP89, CES4A, CFB, CLCA1, CLDN2, CLEC6A, CLTA, CRCP, CRIPTO3, CTAG2, CTXND1, CTXND2, CXorf65, CYSLTR1, DAPP1,
DIRAS3, DNAJA3, DNAJC27, DNMT3B, DRC7, DSG3, DSPP, DYNLT3, EDN2, EIF2AK4, EIF4E2, EMP1, EPPIN, EZHIP, F2RL2, FAM167A, FAM240B, FBXO31, FBXO39, FBXO40, FCMR, FCRLB, FDPS, FGF14, FGFBP1,
FLI1, FOLR1, GATA3, GBP4, GDPD3, GFM2, GGACT, GIMAP1, GJB4, GMFG, GPC6, GSTA1, GSTT2, H2BW2, HAO2, HBG2, HCRTR1, HES5, HLA-DQB2, HLCS, HSD3B2, HUS1, IL1B, IL1RN, IL5RA,
INSL3, IRF5, JAML, KCNE4, KCNJ1, LCP1, LGALS12, LGI1, LHX9, LMOD3, LRRC3, LRRC8A, LY6G6C, MAGED4, MAJIN, MAP3K19, MED10, MEIG1, MEIOSIN, MERTK, MGAM2, MKRN3, MPRIP, MSC, MTO1,
MTREX, MUSK, MYL10, MYO9B, NCR1, NDP, NDUFA13, NGLY1, NKAIN3, NLRP3, NMRK1, NOXO1, NUTM2B, OAS3, OC90, OPALIN, OR10G3, OR51B5, OR52B2, OR52N5, OR56B2, OTUD4, OVOL3, PAG1, PAPOLB,
PAX7, PCDHA8, PCDHAC2, PCDHGC4, PGAP2, PI4K2B, PITX1, PKD2, PLA2G1B, PLCZ1, PML, PNMA6E, POSTN, PPP1R27, PRDM12, PRG2, PRG4, PRR4, PSORS1C1, PTGIR, PTK6, QTRT1, RER1, RFLNB, RGPD3,
RIPK2, RNPEPL1, RYR3, S100A2, SCD5, SCML4, SELENOF, SELENOP, SERPINB8, SERTM2, SH3TC2, SIGLEC7, SIM1, SLC16A12, SLC17A8, SLC22A7, SLC25A13, SLC26A4, SLC28A2, SLC2A7, SLC32A1, SLC36A2, SLC52A1, SLC7A13, SLX1A,
SPCS2, SPMIP10, ST6GALNAC1, ST8SIA4, STK38, STRC, STUM, TCAF2, TCEA3, TENT5B, TEX35, TIMP1, TM4SF18, TMEM119, TMEM201, TMEM235, TMEM256, TMEM52B, TMEM72, TMEM86B, TMPRSS4, TNR, TNS2, TREH, TRIM74,
TRNT1, TRPM2, TRPV3, TSPAN19, TUBA3D, TUBA3E, TUBB8, UBE2Q1, UPRT, VDAC1, VLDLR, VSIG10L2, WFDC1, XCL1, YWHAH, ZG16, ZKSCAN8
